CPC009 HEPG2 6H-arg-a1-22 brd-k91349888-10.0
Homo sapiens, Enrichr library LINCS L1000 Chem Pert

Set type: genes differentially expressed after treatment with a drug or compound
Resource: https://clue.io/

Up-regulated or higher (59):
- HSPH1 (heat shock protein family H (Hsp110) member 1)
- ALDH3A1 (aldehyde dehydrogenase 3 family member A1)
- COPZ1 (coat protein complex I subunit zeta 1)
- ALDH9A1 (aldehyde dehydrogenase 9 family member A1)
- BCL6 (BCL6 transcription repressor)
- KLRC3 (killer cell lectin like receptor C3)
- G6PC2 (glucose-6-phosphatase catalytic subunit 2)
- HCG4B (HLA complex group 4B)
- UTP14A (UTP14A small subunit processome component)
- DAPK1 (death associated protein kinase 1)
- PTPRC (protein tyrosine phosphatase receptor type C)
- ANKRD12 (ankyrin repeat domain 12)
- PTPRF (protein tyrosine phosphatase receptor type F)
- HNF4A (hepatocyte nuclear factor 4 alpha)
- ADRB3 (adrenoceptor beta 3)
- HOMER2 (homer scaffold protein 2)
- CYP51A1 (cytochrome P450 family 51 subfamily A member 1)
- DUT (deoxyuridine triphosphatase)
- AAGAB (alpha and gamma adaptin binding protein)
- OR10J1 (olfactory receptor family 10 subfamily J member 1)
- PATJ (PATJ crumbs cell polarity complex component)
- CCNC (cyclin C)
- IL12A (interleukin 12A)
- KRT5 (keratin 5)
- CACNB2 (calcium voltage-gated channel auxiliary subunit beta 2)
- ALDOA (aldolase, fructose-bisphosphate A)
- ATRAID (all-trans retinoic acid induced differentiation factor)
- ALG12 (ALG12 alpha-1,6-mannosyltransferase)
- PDK3 (pyruvate dehydrogenase kinase 3)
- AMZ2 (archaelysin family metallopeptidase 2)
- CLEC1B (C-type lectin domain family 1 member B)
- NPRL2 (NPR2 like, GATOR1 complex subunit)
- ULK2 (unc-51 like autophagy activating kinase 2)
- LDLR (low density lipoprotein receptor)
- TCP11L1 (t-complex 11 like 1)
- LINC00115 (long independently transcribed non-coding RNA 115)
- ANXA2P1 (annexin A2 pseudogene 1)
- IL6ST (interleukin 6 cytokine family signal transducer)
- PMVK (phosphomevalonate kinase)
- AP2S1 (adaptor related protein complex 2 subunit sigma 1)
- NPAS1 (neuronal PAS domain protein 1)
- PTK2B (protein tyrosine kinase 2 beta)
- KLHL26 (kelch like family member 26)
- CYP1A2 (cytochrome P450 family 1 subfamily A member 2)
- BMP7 (bone morphogenetic protein 7)
- ERG (ETS transcription factor ERG)
- NUDT7 (nudix hydrolase 7)
- LARP1 (La ribonucleoprotein 1, translational regulator)
- AFF1 (ALF transcription elongation factor 1)
- GMDS (GDP-mannose 4,6-dehydratase)
- HSP90B1 (heat shock protein 90 beta family member 1)
- ALOX5AP (arachidonate 5-lipoxygenase activating protein)
- PHGDH (phosphoglycerate dehydrogenase)
- CLEC2B (C-type lectin domain family 2 member B)
- BSPRY (B-box and SPRY domain containing)
- MELK (maternal embryonic leucine zipper kinase)
- DICER1 (dicer 1, ribonuclease III)
- RAP2A (RAP2A, member of RAS oncogene family)
- FTSJ1 (FtsJ RNA 2'-O-methyltransferase 1)

Down-regulated or lower (25):
- ADPRH (ADP-ribosylarginine hydrolase)
- ALPL (alkaline phosphatase, biomineralization associated)
- AP3S2 (adaptor related protein complex 3 subunit sigma 2)
- APOC1 (apolipoprotein C1)
- APRT (adenine phosphoribosyltransferase)
- ASGR2 (asialoglycoprotein receptor 2)
- BLOC1S1 (biogenesis of lysosomal organelles complex 1 subunit 1)
- BMP7 (bone morphogenetic protein 7)
- BRCA2 (BRCA2 DNA repair associated)
- CEP164 (centrosomal protein 164)
- CUL9 (cullin 9)
- DNAJC16 (DnaJ heat shock protein family (Hsp40) member C16)
- DOT1L (DOT1 like histone lysine methyltransferase)
- DPT (dermatopontin)
- FOXG1 (forkhead box G1)
- GATD3 (glutamine amidotransferase class 1 domain containing 3)
- GGA2 (golgi associated, gamma adaptin ear containing, ARF binding protein 2)
- IDH3G (isocitrate dehydrogenase (NAD(+)) 3 non-catalytic subunit gamma)
- IPO9 (importin 9)
- LSM14A (LSM14A mRNA processing body assembly factor)
- NAV2 (neuron navigator 2)
- PPP1R17 (protein phosphatase 1 regulatory subunit 17)
- TARBP1 (tRNA guanosine 2 -O-methyltransferase TARBP1)
- TFDP1 (transcription factor Dp-1)
- XK (X-linked Kx blood group antigen, Kell and VPS13A binding protein)
